Organism: Homo sapiens
Source: BioGRID ORCS
Library: Avana (CRISPRn, knockout, Cas9)
Format: Pool, negative selection
Genes scored: 17670
Analysis: CERES
Hit criterion: Score.2 (FDR) < 0.05
Study: Meyers RM (2017), PMID 29083409

Hits (2088):
PSMA3, POLR2L, RAN, PSMA1, WEE1, PSMA6, SNRPD1, EIF2S1, SARS1, SNRNP200, LSM2, INTS11, RPL37, SS18L2, KIF11, PSMB3, RPL12, BUB3, CDC123, PRPF19, RPL23, DPAGT1, LRR1, PSMD6, FAU,
YARS1, CHEK1, TXNL4A, SFPQ, RPS29, MAK16, VCP, EEF2, WDR82, DBR1, TBC1D3C, KPNB1, SMU1, POLR1C, GINS2, PSMD14, POLE2, POLR2I, RPS6, CLNS1A, PSMD7, XPO1, RPL18, UTP4, SNRPD2,
RPS20, FARSB, CCT3, ATP6V1F, MMS22L, ETF1, RPL14, RPL10A, PRPF8, RPL7, RPS9, TRNT1, RUVBL2, WDR18, YRDC, TRMT112, RPS11, RUVBL1, CDC16, TARS1, SNRPF, WDR43, HNRNPK, PPWD1, ATP6V0C,
NIP7, PHF5A, RPS16, ATP6V1B2, SNRPB, NCBP2, HAUS1, PSMA2, ATP6V1A, ARL2, SOD1, LTO1, CAPZB, INTS9, NUDT21, RRM2, SF3A1, UTP15, RRM1, RPL4, ANKLE2, MASTL, VPS25, CDCA8, SF3A2,
LYRM4, SF1, SRSF2, DHX37, CKAP5, XRCC6, SMC2, ERH, RFC3, CHAF1B, COPA, TOP2A, NEDD8, DHDDS, CDK7, DNAJC17, SEC13, COPB1, RCC1, POLR3B, ESPL1, AIRIM, SPC24, RPLP2, SF3B5,
POLR1A, DDB1, CDC45, TUBB, PELP1, RNPC3, RPAIN, NARS1, LUC7L3, SBDS, GINS1, DDX56, OSGEP, CCT4, RPL27, NFS1, RPL11, DDX55, EIF3I, PMPCA, COPS6, SAE1, PRIM1, WDR7, EXOSC8,
POLR2E, RPP21, RPS3, MED30, AURKB, DONSON, NOP58, TRAPPC3, PAFAH1B1, NEDD1, POLD3, RNGTT, SNRNP35, NDC80, XAB2, KARS1, DDX49, PSMB4, MCM5, PDRG1, ALG11, PDCD2, RPL35, U2AF2, TIMM10,
PFDN2, CDC20, NOL9, TUBGCP2, DYNLRB1, POLE, MYC, RBM25, DHX8, POP5, ATP6V1G1, EIF3G, YJU2, POLR2A, EIF4A1, RPS13, CPSF1, NOL10, MTOR, PSMA7, NAA50, ECD, SNRPA1, DUT, CIAO3,
NRDE2, CPSF4, RPL32, RBM14, MRTO4, RAE1, RPS17, NELFB, BUD31, POLR2B, EIF1AD, RABGGTA, AARS1, TSR1, RSL24D1, TIMELESS, NCAPG, SRBD1, RACK1, GPN2, RPL8, CDC5L, SNAPC1, RPL19, POLR2J,
WDR75, NACA, ATP6V0B, UBTF, ISCU, BIRC5, MIS18A, EIF5, CNOT3, RPL31, SRSF3, POLR3A, ZNHIT2, YARS2, AFG2B, BRF2, PPP2R1A, NOP9, PSMB6, QARS1, LONP1, PRMT1, WBP11, DTL, DYNC1H1,
GUK1, NUF2, KIF18A, RPL27A, CWC22, CDC23, SSRP1, TRAPPC1, RPP40, CTCF, RPA1, SSU72, RPL9, RABGGTB, SNAPC2, COPB2, MTREX, RPL18A, TCP1, DAD1, HSPA9, HAUS5, CENPN, CARS1, ANAPC11,
CDC27, RPL24, ATP2A2, PRMT5, RFC2, TINF2, ZPR1, DNAJC9, NUP133, PRC1, CDK1, MED11, TBC1D3H, FERMT2, THOC7, NOP10, GSPT1, RSL1D1, TPX2, RPA2, MCM7, INTS3, EIF3A, TBCB, CHD4,
RPL7A, SDE2, HARS1, SRP54, PUF60, CFAP298, SNRPE, POLR3H, PSMA4, PSMD4, PRPF31, EIF3E, FBL, COPG1, SACM1L, TOP3A, TUBG1, NIFK, PSMD13, NOP56, TRAPPC4, CDK9, PSMB2, RPL3, CENPW,
UBL5, PRELID1, SRRM1, DHX15, SF3B4, SNAPC5, WDHD1, EIF2B3, RBBP8, WDR74, EIF3CL, POLR1B, YKT6, ARCN1, SRSF7, DDX54, TAF6, RPP14, TRAIP, SCFD1, SNRNP25, NSF, PCNA, HNRNPU, POLR2D,
SNW1, TTC27, COPS3, NUP43, URB1, RRS1, RPS18, EIF2B2, LSM7, PCBP2, RPS19, ELP5, PCBP1, GGPS1, CFLAR, SEPHS2, FCF1, PSMD3, NCBP1, WDR12, SF3B1, PRPF38A, THAP1, PRPF6, COG3,
WARS1, NMD3, CENPK, CIAO1, POLR3K, BYSL, RAD9A, GPN1, RPLP0, SEH1L, ZBTB11, RPL13, SLC39A7, DPH3, PPP1R8, MTBP, PAK1IP1, PWP2, CLTC, TONSL, TANGO6, MARS2, ACTR8, ALG2, PSMA5,
HNF1B, SUPT6H, MCM4, KANSL3, LSM3, U2AF1, NCAPD3, ACTL6A, MDN1, ALDOA, RPA3, ARMC7, TOMM22, ANAPC2, DDX10, NCAPH2, BUD23, GTF2A2, CPSF3, TLN1, UTP20, GMPPB, MVK, SNRPG, SNAPC3,
TXN, ELL, ZMAT2, IMP3, DDX47, SF3B3, PSMD2, DTYMK, RPS8, HEATR1, COPS5, WDR55, SRSF11, GRB2, CHMP6, CRNKL1, CCT2, SNAP23, RNMT, SNU13, BUB1B, MNAT1, EXOSC10, IPO9, FNTB,
RPL36, IARS1, MDM2, RPS25, PSMD1, PSMG4, HSPA5, VPS13D, MCM2, PPP1R12A, SPOUT1, POLR1E, NUP93, RBM22, UBA2, TRAPPC11, DDOST, UBR4, CHAF1A, EIF3M, FIP1L1, ISY1, RAD21, XRN2, BRD4,
MED8, RPL17, TMED7, HDAC3, RPS27A, USP5, SUPT16H, TSEN2, RRP12, SMG6, RPL5, CPSF2, WDR5, CLP1, NUS1, FOXD4, INTS1, SUPT5H, METTL16, POLR2C, GTF2H4, IMP4, CDT1, HAPSTR1, SASS6,
BRIX1, GINS4, ARIH1, PSMB7, PPP4C, CHMP2A, WDR77, ANAPC4, ORC6, CDAN1, GTF2B, SBNO1, PSMC5, RPS28, INCENP, UBE2I, CENATAC, TUT1, GTPBP4, CTDP1, PSMC1, COPS8, TRAPPC8, CDC42, GARS1,
PRPF38B, MIS18BP1, LETM1, ELP6, RMP64, AFG3L2, DDX41, GEMIN4, SEC61A1, VARS1, ERCC2, RACGAP1, SRP14, DDX24, RPAP1, RFT1, SRSF1, MARS1, NPLOC4, IK, H2BC11, NOP14, SAP18, HNRNPC, INTS4,
CSE1L, MCM6, RPL26, GET3, TMA16, NOC4L, RPS5, CDC6, GAPDH, SMG1, NCAPG2, CNIH4, POLR2G, POLR1F, GNL2, LSM8, PSMC3, EIF3D, RPF2, NUP205, WDR1, ANAPC1, PSMC6, TAF8, RMI1,
YY1, SUPV3L1, SEPSECS, GRWD1, PABPN1, PPA1, CRCP, HJURP, PDCD11, AURKA, ZNF830, CIAO2B, ZNHIT3, USP36, EIF3B, ECT2, TAF5, OIP5, MED4, CEP43, HAUS6, RFC5, CYCS, THOC1, WNK1,
VMA22, TRIAP1, NOP2, BMS1, HSPE1, RPS15, NAPA, SF3B2, TAF1C, PLRG1, MFN2, POLR3F, CHCHD4, INTS5, ARMC5, PMPCB, POLR2K, EIF4A3, UBA3, NXF1, HNRNPL, RTTN, NDOR1, PRPF4, SHQ1,
TIMM9, COPE, PKMYT1, UFM1, NUP85, GEMIN5, UNC50, SNRNP70, EXOSC4, CYC1, UBE2M, KIF23, PKM, CHMP4B, ILF3, RPS12, METTL14, PYROXD1, TICRR, SF3A3, CSTF1, RAD17, VIRMA, NDUFS5, HINFP,
PFDN6, POLD1, EMC3, NUP98, GOSR2, POLR1H, DHX33, SPC25, PSMG2, DICER1, SGO1, AK6, USP7, PTPN23, DYNC1I2, IPO7, RTCB, NUDC, SENP6, FEN1, EXOSC2, SYF2, RPS24, CDIPT, UQCRH,
GINS3, RPS23, PWP1, PAF1, CHCHD1, CHTF8, KRR1, EXOSC5, TUBGCP4, COPS4, TUBGCP5, PRELID3B, COPZ1, WDR73, RPS3A, RPS14, PSMD11, CMTR1, PPAN, UPF1, TARDBP, AQR, HYPK, NOP16, SYMPK,
NOB1, PPP1R2, FBXO5, PHAX, PHB1, HYOU1, SLU7, MCM3, EBNA1BP2, CDC7, PPIE, MRPL21, POLR2H, NOC3L, USPL1, RPN1, SNRPB2, SNRPD3, NUP88, XPO5, PARD6B, EFL1, NAA15, VPS33A, ACTR6,
CHMP5, LSM6, ELP3, MRPL43, ZMAT5, TMEM258, MED17, POLA2, TSPYL5, TOPBP1, SPRTN, KRI1, DNM1L, YPEL5, ANKRD20A2P, CACTIN, GPN3, STRAP, TBL3, TAF2, TOP1, BOP1, MMS19, CCND1, PMF1,
PCF11, SRP72, STX5, ATR, COG2, RPL23A, GTF3A, ILF2, MED6, PSMB5, PPP2CA, RBM19, ACTR2, RPE, BANF1, RRP7A, TAMM41, RBBP4, CSTF3, C19orf53, TBCC, RBM48, TBCA, AHCYL1, DDX51,
UFD1, VPS28, SNRPC, PAXBP1, CUL1, PSMD12, PES1, EXOSC6, HMGCS1, RIOK1, GFM1, CDCA5, ABCF1, WDR3, ELOB, THG1L, CTR9, NAT10, GTF2A1, CHMP3, GEMIN6, NSA2, SFSWAP, POLR3D, PPP1R10,
CCDC174, CCNK, MRPL57, URI1, ATP5F1D, SNAPC4, IARS2, RBBP6, RTRAF, DDX6, TEDC1, TUBGCP3, PRORP, MRPL15, SART3, URM1, SOD2, CINP, EXOC5, UFL1, EIF2B5, COQ4, CUL2, CDK6, TAF7,
PPP1R11, PPP1R7, RBM17, OR4F4, FMC1-LUC7L2, ATP1A1, TBCD, EEF1G, LARS2, CENPA, MED18, NHP2, USP37, DHPS, SAP30BP, RBM39, SMC4, MED22, GTF3C5, CHERP, KRABD5, RBMXL1, ELAC2, RPS15A, TEX10,
CPSF6, RPL6, CCT5, XRCC3, DCTN5, ST20-MTHFS, MIS12, UTP3, FARS2, BRD2, TERF2, ARF4, POLE3, POTEG, TTK, DARS1, NLE1, NVL, PLK1, PABPC1, HAUS4, HSPD1, NOL6, EXOSC7, DDX20,
CIAPIN1, MRPL20, RRP1, PPP2R3C, EIF6, NAE1, NDUFB10, MRPL49, ATP6V1C1, WDR48, TMED10, ABCE1, SF3B6, ELP1, TOE1, BRF1, BRAT1, ADRM1, NUCLEOLIN, CSNK2B, CCNA2, CDC37, AHCTF1, SMC3, PCID2,
EP400, ZBTB35, AKIRIN2, INTS6, GTF2E1, MRPL33, CCT6A, SON, ICE2, COX7C, PTK2, RTEL1, HNRNPH1, MFAP1, RPTOR, DDX11, HNRNPM, EFTUD2, PPIL4, NUTF2, DENR, VRK1, CDC73, EIF4E, TARS2,
TNPO3, PNN, ZNF207, GNL3, ACTR10, NRF1, UBC, RPL37A, MRPL14, KMT2D, POP7, METTL3, EPRS1, XRCC5, IPO11, LTV1, TPI1, TFIP11, EIF1, SNRNP27, GPS1, MRPS21, MLST8, MRPL39, MRPL41,
RPP30, ISCA2, RIOK2, CCDC86, DIS3, VPS18, DCTN6, CTNNBL1, ALG14, RRN3, DDX42, TOMM40, PAM16, TRAPPC5, CDK11A, PI4KA, SNRNP40, DDX18, DSCC1, RPL38, INTS7, YJU2B, GET1, PREB, RBM8A,
MAD2L2, RANGAP1, MPHOSPH10, RPL34, BRCA1, SRP68, RBM28, SKIC8, MTPAP, MRPS24, CEBPZ, SEC61G, EIF4G1, CEP192, PRPF3, HARS2, EARS2, ITGAV, POP1, PSTK, INTS14, EXOC3, GTF3C4, MOCS3, ZNG1B,
KIN, CCT8, RPS7, EIF4B, TTI1, PLK4, RBBP5, PNPT1, UBA5, EIF2B1, LSM5, DCTN2, NDUFS8, UPF2, TMED2, TPR, MRPL55, SMG5, SEC16A, LARS1, PTPMT1, H2AX, H3C15, VMA12, IPO13,
SMN2, EIF3F, ANAPC5, DMAP1, TAF10, GTF2H1, MRPL18, GTF2E2, AFG2A, NCAPD2, TWNK, NSMCE3, TRRAP, TSEN54, GTF3C6, WDR70, SRFBP1, C9orf78, NCAPH, VPS51, PSMC2, SMARCB1, BCLAF1, ZFP36L1, PRPF40A,
EIF2B4, EMC1, TP53RK, ELP2, EIF3H, RPS2, BCL2L1, FXN, BCAR1, DSN1, MRPS11, POLR2F, PTBP1, HSCB, NDUFS1, SMNDC1, ATP5F1B, CNOT1, UQCRC2, TAF1D, DCLRE1B, MRPS23, NUP160, CCNH, RPF1,
AP2M1, ATP5ME, YBX1, GRPEL1, SPDL1, MRPL27, MRPL16, NDUFA8, MRPL53, YEATS4, NAA20, DDX23, MRPL4, U2SURP, EEF1A1, ICE1, PSMB1, ESS2, CMPK1, SARS2, ROMO1, KANSL1, PHB2, CLSPN, MAT2A,
PSMG1, VMP1, RAD51D, TGS1, PARD3, SART1, LSM4, PPP1CA, ATRIP, SEC23IP, TTC1, ACTR1A, MRPL10, RPLP1, MSTO1, ATP6V1D, PSME1, RPN2, NOL12, METAP1, COX17, HMGN2, POLRMT, ILK, H2BC14,
KTI12, SLC39A9, POC1A, C19orf25, UQCRFS1, ZNF559, SURF4, NELFA, ZNF574, RPAP3, POLR3C, COQ2, NDUFA11, NPAT, RBM4, COPS2, SPCS3, PTPN11, SNUPN, POT1, KAT8, TXNL4B, UBE2L3, LSG1, THOC5,
RPL15, PXN, TTC4, AQP7, FARSA, CWF19L2, TUBGCP6, SETD1A, ANAPC15, PPIL2, SKP1, WDR25, NUP107, CHMP7, PSMC4, HSF1, MAD2L1, DCTN3, EXOSC3, GOLGA6A, PDAP1, DDX59, GLRX5, STX18, MYBBP1A,
NDUFB7, RTF2, NUP214, HAUS8, NAPG, SIN3A, KNL1, COG1, GFER, PPARGC1B, FNBP4, MED26, PET117, MCMBP, NDUFAF3, RGPD6, MRPL45, RARS1, STK11, COA7, SYS1, DR1, CEP131, NOP53, PGD,
ESF1, PDE12, NAA25, CENPT, PIK3C3, AGAP6, INS, ATP6V1H, TRMT5, ATP6V1E1, MCM3AP, GMNN, METAP2, EIF5A, ATP5F1E, PRDX1, NDUFB6, TFRC, UBA52, OTOP1, HSPA14, DDX27, UBAP1, SLC25A26, TTF2,
MRPL12, MRPL34, BARD1, HAMP, NDUFB9, NGDN, NUBP2, ARF1, EIF4G2, RAD51, WWTR1, MVD, LRPPRC, ARGLU1, SMARCE1, SRP9, HMGCR, ORC1, ZCRB1, CTU2, INTS8, EEF1B2, JAZF1, TDP2, MRPS14,
POLE4, NDUFB8, RPL17-C18orf32, NDUFB3, WTAP, GJA3, MRPL38, THAP11, GBF1, GNB1L, LIN52, UQCRC1, SURF6, PELO, RPRD1B, COX5B, RCL1, SNIP1, SET, UTP18, GALP, HAUS3, BUB1, RIC1, PTCD3,
NUP155, MRPS6, AP2S1, PSMG3, MRPL17, WDR26, PNKP, NDUFC2, MRPS12, MTG2, IFITM3, AARS2, EEF2KMT, NOC2L, IPO5, FAM86B1, GPX4, COX6C, NAF1, ARPC4, CRIPTO, QRSL1, TTI2, TELO2, KDM2A,
SPTSSA, TPT1, HSPE1-MOB4, NSMCE1, TIPIN, POLD2, PPP1CB, GEMIN7, BORA, SLC35B1, TAF1B, NUBP1, C1QBP, NOL8, DDI2, ANAPC13, GABPB1, ANLN, PPRC1, SEM1, ATF4, UBE2H, BANP, NUP62, NDUFB4,
TSFM, KDSR, SKA3, POLR3E, INTS15, MRPS25, ATXN7L3, RPS27, BUD13, TCOF1, MYADM, NOPCHAP1, ALG1L1P, CDC40, CENPH, EXOSC1, ZNF254, MRPS9, PTPA, SPCS2, CHGA, RNASEH2C, SLC7A6OS, PARS2, UTP6,
NDUFA6, RPL36AL, CHORDC1, PPP4R2, NFYB, SRRM2, RFC4, GTF2F2, ADNP, RPL30, DPM2, INO80, MRPL36, SNRNP48, DNAJC8, MRPL54, ZNF492, MED20, COX5A, TSEN34, PPP1R15B, STRIP1, LINC03124, DNAAF10, USP8,
NDUFS2, ZBTB17, TUBB8, UTP23, SLC25A3, TERF1, SPDYE1, ZNHIT6, RBM42, NBPF3, SUGP1, TICAM2, EPN3, LRRC37A3, MRPS5, RRP15, SDHC, NOTCH2NLA, GTF3C2, HNRNPA2B1, TFB2M, ZNF236, RARS2, RNASEH2A, CHTF18,
ZC3H8, FAM32A, TFDP1, ATP5F1A, DHX16, POLG2, RRP9, CEP152, OSTC, ARHGEF7, MRPL32, SDAD1, TUBE1, FDXR, THOC3, NFYC, ZC3H18, DCTN4, GTF3C1, METTL17, POGZ, MRPS2, TSG101, H2BC6, TACC3,
CENPE, AURKAIP1, MRPL13, SKP2, ANKRD49, YEATS2, OR2T3, SRCAP, H2BC13, GGTLC2, H2AC4, COG4, MRPS27, RNPS1, NUP153, MRE11, EEFSEC, ALG1, RPS21, OR1E2, GTF2H2C, TEDC2, KANSL2, COX15, PRDM10,
RABIF, MRGBP, CTBP2, NUCB1, GPHRA, OR1D2, CRKL, HGS, HUS1, AAMP, URB2, SLC25A28, INO80B, PDE4DIP, SUGT1, EIF2S2, TIMM22, INTS2, TOMM20, SDHAF2, SNF8, RICTOR, DOHH, DHX35, MED21,
PSMD8, COA6, MRPL22, NFRKB, LCE1C, MRPS35, WDR33, ANKRD11, EWSR1, ORC3, CFAP20, EMC7, FAM25G, AHCY, TUBA1C, MIPEP, MED9, FANCA, SCAP, MRPL50, GABPA, SPATA31A6, E4F1, BCAS2, PRPF39,
CD2BP2, USP17L5, RNF14, CSK, RUMY2, H2BC4, THAP12, ATP5MF, ADAT2, PYM1, USP39, OR5K2, YAE1, SAP130, ZNG1C, GET4, DAZAP1, CNN2, VPS41, DDX46, UBE2N, NSUN4, NDUFAF8, TM9SF3, BCS1L,
CCND3, SMC6, PLA2G10, GTF2H3, STIL, NDUFA2, UQCRB, FAAP20, SUPT4H1, KCMF1, UBE2C, C1D, NUMA1, CMKLR1, KNTC1, NELFCD, POU5F1B, MRPL35, MRPS16, CCDC59, VARS2, NKAPD1, ZW10, KAT5, MRPS7,
ZNF407, CDC26, TPRKB, KRTAP4-2, MRPL28, DLG1, ZNF676, HMGB1, TRUB2, ACIN1, MRPS31, RPL7L1, ZSCAN20, RAC1, PAK2, LSM10, RPP25L, ABHD11, PC, SMC5, CARS2, PGAM1, LSM11, RPL28, TIMM29,
ISG20L2, PDCD6, NOL11, COA5, OR1J1, EMC4, MIMS1, DAP3, PPIL1, DHX9, REV3L, ETFB, TNS3, DIDO1, MRPS18B, MRM2, SP2, CWC25, WDR46, DDX1, MBTD1, PRAMEF17, AATF, CENPC, RPUSD3,
BNIP1, RPP38, NBEAL1, BRCA2, NDUFS7, TRMT10C, ORC4, CLASRP, COX4I1, GRSF1, LENG8, PGS1, RPL41, SSB, CCNB1, CADM4, EIF3J, PMVK, RBAK-RBAKDN, CFL1, NGLY1, AKIRIN1, NUDCD3, AGAP5, NDUFV2,
RBSN, NOL7, TAF3, ELOF1, TAF12, ZNF763, KCNC3, PRKCI, MRPL44, IYD, INTS12, ATP5PO, GAK, UFSP2, MED7, CCDC12, XRCC2, DDX5, FDX2, TRPM7, TAF4, PTCD1, KLC2, TOMM70, MRPL46,
H2AC12, RPAP2, KATNB1, EXOC2, IFITM2, LURAP1L, TRAPPC13, ORC5, SRRT, OXSM, MRPS10, TNNT2, KHDRBS1, XRCC1, DNAJA3, SUMO2, SLC39A5, CAP1, TRAPPC2L, GLE1, UBE2D3, UTP25, WSCD2, BDP1, EED,
TKT, POP4, SPTLC1, NDC1, SDHD, GNB2, NPM1, NUBPL, LPA, LRRC37B, LCMT1, EIF5B, KRT10, DRAP1, CBX1, RNF20, ZNG1E, ZNF468, DCPS, CFD, MAX, ZNF511, SERBP1, NSMCE2, ZNF317,
ATL2, ZNF593, RAD51C, INTS13, ALG12, NOLC1, DET1, RTF1, ATP5F1C, TUBA1B, DNAJC11, NCOA4, EXOC7, MRPS26, FBXW11, WDR83, TFAM, HMGA1, RINT1, MRPL9, EGLN2, MZT1, H2AC20, POLG, CNOT2,
MAEA, MRPL2, MEPCE, COG6, OST4, KRTAP5-7, CARD10, KCTD10, FOXL2, NUP54, H2AC13, LTB4R2, TBC1D3B, YWHAZ, NOM1, LIMS1, PNO1, RAB10, DLG5, COP1, MRPL23, CEP135, GTF3C3, FRG2, SINHCAF,
NDUFA10, PIP5K1A, DIMT1, CENPP, BTBD9, H2BC3, DARS2, 729574, LAMTOR2, RPUSD4, MARK2, NRBP1, DND1, ZNF24, MED28, RAB1B, ZNF382, PPA2, GCN1, PFN1, EXOC1, JMJD6, ACOT12, HCRTR1, NDUFA9,
OR51I2, RCC1L, ATP5MG, CDH2, COASY, RNF41, VPS37C, MAD2L1BP, MYO1H, DDX52, CCAR1, PDCD7, MRPS28, MRPS15, SPICE1, RHOQ, TRPV3, UTP11, PGM3, SYT1, FDX1, FDPS, RNF8, CAMLG, NSRP1,
SSBP3, DSCR4, ARFRP1, PCM1, TIMM44, IFT70A, HOXD13, LSM14A, NDUFS3, EAPP, COX16, C12orf56, CENPS, SLC4A5, ZNF253, WDR24, TMSB10, SDC1, AGBL4, SRF, TRNAU1AP, OR4C6, TEPSIN, WBP1L, UQCC2,
ARPC2, MRPS18A, SETD5, PPP6C, TCERG1, SYVN1, SRPRA, FAAP24, OR7A17, SKA1, STT3B, TUBA3D, TBCE, NUP35, TRIM49C, RNF25, HLA-C, UBIAD1, PPY, TMEM184A, TUBD1, COG7, RPS19BP1, ARRB1, SIGLEC14,
DOLK, H3C13, SUZ12, PLEKHG3, RPS10, MRPS22, PSG8, PSD4, WAC, SMAGP, SETD2, FASTKD5, ZFP69B, YTHDF2, DNTTIP2, EXOC4, PGPEP1, ACTR1B, CTU1, POLR1G, ITGB3, ANAPC10, CNOT9, GLTPD2, LSP1,
TNFAIP2, STK40, NSMCE4A, ZFHX4, TMEM82, ZNF692, PDSS2, CEP295, H2AC6, RFFL, OXA1L, ERAL1, CPNE7, STAMBP, SLC7A8, PFDN5, MOG, FGF10, RGP1, PNISR, TIMM23, CCDC137, VEZF1, TSLIG1, TMCO6,
MRPL30, RAC3, SRP19, MRPS18C, USP1, CCDC9, CFDP1, ALG8, DPPA5, ANKRD36, CCNL1, LIN9, CENPF, DMAC1, RNF40, RPSA, MRPL51, IFNLR1, GEMIN2, RPL13A, DNLZ, FRG2C, TAF13, CYS1, PPAN-P2RY11,
C1QTNF4, CSNK1A1, UCHL5, SSBP1, SLC39A10, MTG1, HSP90B1, GPI, NELFE, HAPLN2, RANBP3, COX6B1, ADAR, DHX36, C3orf38, NHLRC2, PTPN1, CIRSR, NOS1AP, ARGFX, MRPL19, PCYT1A, RPL29, MON2, OR6F1,
NDUFAF4, CCL25, OR8D1, PDCL, TRIM37, SDHA, LAMTOR1, OGDH, ANKS6, COG8, WDTC1, NDUFA3, RIPK3, TNNT1, DDX21, ZNF442, FAM133B, HECTD1, NXT1, GOLGA8K, FNTA, ERCC3, COX10, ZNF512B, ZNF622,
BTF3L4, REXO2, FBLIM1, GPATCH1, RFC1, DHX30, HIF1AN, COIL, MRM3, FANCM, DDX19A, PDPK1, CDK12, DNAJB6, FANCF, ACHE, CBLL1, MIOS, ATP5PB, OR1J4, PALM2AKAP2, KLHL11, PABIR1, TRMT6, ACTR3,
COX11, OR2T5, DCTN1, TPP2, ZNF687, PPIH, SPTLC2, H2AC18, FKBP3, GATB, PTMA, MRPS34, MEAF6, DROSHA, LEMD2, VPS16, NUMBL, NSD1, KIF14, TUBA1A, UQCRQ, SRPRB, TRIP6, CCS, ZNF284,
TIMCC, EXOC8, ODR4, COX19, DNAJC21, MRPL37, TMEM130, DDX19B, PPM1D, EDEM3, ATP6V0D1, GAR1, XYLT2, MKRN1, OR8A1, KIFC2, ELOC, NPIPA1, MRPL1, H2BC15, KRT18, ARID3A, PRRC2A, LINC02875, OR7D4,
MRPL3, GOLGA8N, GPR137, ZNF335, CTAGE9, TTF1, PRKRIP1, ASPSCR1, TMED8, CWC27, SNRPA, MTRNR2L8, DDN, LRRC15, ELOA3BP, WHRN, TSLIG3B, OR2M3, GSDMA, COQ5, WRAP73, MRPL47, TREML2, KAT7, GFPT1,
NUCKS1, VPS45, STARD7, OGA, RAD52, OR4K1, SAMM50, TRMT61A, ZBTB7A, STON1-GTF2A1L, USH1G, NDUFB5, BRAP

Screen: Cell-essential genes in SLR23
To identify gene hits at an FDR < 0.05, ORCS estimated FDRs for the CERES Avana dataset using customized gold-standard positive and negative sets of genes. The custom positive set included genes essential in at least 90% of cell lines in both the CERES Avana dataset (PMID:29083409) and the 10 lines included in Bertomeu et al. (PMID:29038160). The custom negative set included genes essential in zero cell lines from one of the two datasets and in <=10% of the other dataset.
Cells: SLR23 (Cancer Cell Line)
Setup: Timecourse, 21 Days
Phenotype: cell proliferation
